Organism: Homo sapiens
Source: Harmonizome dataset Tahoe Therapeutics Tahoe 100M Perturbation Atlas
Set type: drug perturbation
Association: gene-drug perturbation associations by differential expression of gene following drug perturbation
Measurement: gene expression by RNA-seq

Increased expression (100):
TPT1 ZFAND3 ACTG1 ABTB2 HSPA5 NRIP1 B4GALT5 INTS6 AGAP1 ASPH RPL35A RPS27A FUT8 SIPA1L1 SAMD4A RPL37A IMMP2L MYO6 EXT1 EPS8 TRIO HERC4 GULP1 MAP4K4 ZBTB20
PARD3 HNRNPU DCBLD2 AFDN ANKRD10 HNRNPH1 TBL1XR1 BCAR3 RPL31 CD2AP JARID2 LMO7 RAD51B RASAL2 SOX4 MEF2A PRRC2C GMDS AKAP12 CTNND1 MKLN1 NCOA3 LAMC2 RABGAP1L HMGA2
NPM1 PTK2 LPP RPS24 NFAT5 KDM6A ADAMTS9 MYO5B ACTR3 RPL38 ATP13A3 SHANK2 DYRK1A CNKSR3 DOCK1 MED13L RBMS1 EIF3A ACTN4 SMAD3 EXOC4 CASK WAC MAML3 HNRNPA2B1
RPS8 SYT14 THSD4 UBE2E2 SERPINB6 PDLIM5 ITGB1 SENP5 AHNAK TLK2 SMURF2 KLC1 IFIH1 ZHX2 EGFR SEPTIN9 RYK PPP6R3 TBC1D8 SYNCRIP EZH2 EHBP1 AEBP2 KPNA1 YWHAE

Decreased expression (100):
- GAPDH (glyceraldehyde-3-phosphate dehydrogenase)
- GPRC5A (G protein-coupled receptor class C group 5 member A)
- PABPC1 (poly(A) binding protein cytoplasmic 1)
- NDRG1 (N-myc downstream regulated 1)
- LDHA (lactate dehydrogenase A)
- EZR (ezrin)
- TXNIP (thioredoxin interacting protein)
- HSP90B1 (heat shock protein 90 beta family member 1)
- KRT19 (keratin 19)
- P4HA1 (prolyl 4-hydroxylase subunit alpha 1)
- TOP2A (DNA topoisomerase II alpha)
- FOSL1 (FOS like 1, AP-1 transcription factor subunit)
- HMGA1 (high mobility group AT-hook 1)
- TMSB10 (thymosin beta 10)
- LOC102724023 (glutamine amidotransferase class 1 domain containing 3B)
- P4HB (prolyl 4-hydroxylase subunit beta)
- EMP1 (epithelial membrane protein 1)
- ANXA2 (annexin A2)
- SMC4 (structural maintenance of chromosomes 4)
- EGR1 (early growth response 1)
- TPI1 (triosephosphate isomerase 1)
- FTH1 (ferritin heavy chain 1)
- FOS (Fos proto-oncogene, AP-1 transcription factor subunit)
- GOLGA4 (golgin A4)
- ERC2 (ELKS/RAB6-interacting/CAST family member 2)
- NUCKS1 (nuclear casein kinase and cyclin dependent kinase substrate 1)
- MT2A (metallothionein 2A)
- ANLN (anillin, actin binding protein)
- APLP2 (amyloid beta precursor like protein 2)
- PPDPF (pancreatic progenitor cell differentiation and proliferation factor)
- POTEF (POTE ankyrin domain family member F)
- CCNL1 (cyclin L1)
- DLG1 (discs large MAGUK scaffold protein 1)
- MKI67 (marker of proliferation Ki-67)
- KDM2A (lysine demethylase 2A)
- ERO1A (endoplasmic reticulum oxidoreductase 1 alpha)
- TGM2 (transglutaminase 2)
- PKM (pyruvate kinase M1/2)
- ARF4 (ARF GTPase 4)
- KTN1 (kinectin 1)
- POLR2A (RNA polymerase II subunit A)
- LY6E (lymphocyte antigen 6 family member E)
- ANXA1 (annexin A1)
- IFI27 (interferon alpha inducible protein 27)
- CDCP1 (CUB domain containing protein 1)
- CANX (calnexin)
- B2M (beta-2-microglobulin)
- LOC112694756 (uncharaterized LOC112694756)
- FAM3C (FAM3 metabolism regulating signaling molecule C)
- TPM4 (tropomyosin 4)
- CENPF (centromere protein F)
- YBX3 (Y-box binding protein 3)
- ERRFI1 (ERBB receptor feedback inhibitor 1)
- DDIT4 (DNA damage inducible transcript 4)
- HLA-A (major histocompatibility complex, class I, A)
- C3 (complement C3)
- ESYT2 (extended synaptotagmin 2)
- GOLGB1 (golgin B1)
- TNFRSF10D (TNF receptor superfamily member 10d)
- UBR2 (ubiquitin protein ligase E3 component n-recognin 2)
- IFITM1 (interferon induced transmembrane protein 1)
- PCBP2 (poly(rC) binding protein 2)
- MORF4L2 (mortality factor 4 like 2)
- ARL6IP1 (ARL6 interacting reticulophagy regulator 1)
- HSP90AB1 (heat shock protein 90 alpha family class B member 1)
- LAMA4 (laminin subunit alpha 4)
- FTL (ferritin light chain)
- RNF19A (ring finger protein 19A, RBR E3 ubiquitin protein ligase)
- COPB1 (coat protein complex I subunit beta 1)
- ELF3 (E74 like ETS transcription factor 3)
- IRS2 (insulin receptor substrate 2)
- CLDN4 (claudin 4)
- PGK1 (phosphoglycerate kinase 1)
- PDIA3 (protein disulfide isomerase family A member 3)
- STK17B (serine/threonine kinase 17b)
- PFN1 (profilin 1)
- S100A6 (S100 calcium binding protein A6)
- SERPINB1 (serpin family B member 1)
- TMF1 (TATA element modulatory factor 1)
- TAPBP (TAP binding protein)
- BAZ2A (bromodomain adjacent to zinc finger domain 2A)
- SPATS2L (spermatogenesis associated serine rich 2 like)
- PLAU (plasminogen activator, urokinase)
- LIMA1 (LIM domain and actin binding 1)
- SRP54 (signal recognition particle 54)
- ESRP1 (epithelial splicing regulatory protein 1)
- RBM25 (RNA binding motif protein 25)
- RUNX1 (RUNX family transcription factor 1)
- SLC2A1 (solute carrier family 2 member 1)
- RAB6A (RAB6A, member RAS oncogene family)
- CKAP2 (cytoskeleton associated protein 2)
- JPT1 (Jupiter microtubule associated homolog 1)
- DSCAM (DS cell adhesion molecule)
- LGALS3 (galectin 3)
- RPS19 (ribosomal protein S19)
- ENO1 (enolase 1)
- NFIB (nuclear factor I B)
- ZFP36L1 (ZFP36 like 1 zinc finger CCCH-type)
- KLHL24 (kelch like family member 24)
- UFM1 (ubiquitin fold modifier 1)

Gene set: Benproperine (phosphate)_Panc 03.27
Benproperine (phosphate) perturbation in Panc 03.27 cell line (Tahoe Therapeutics)
